Organism: Homo sapiens
Source: Enrichr library RummaGEO DrugPerturbations 2025
Set type: genes differentially expressed after treatment with a drug or compound
Resource: https://rummageo.com/

Up-regulated or higher (9):
C20orf202, CD33, ELAVL2, ENTHD1, FGF3, HMGCS1, UPK1A, ZNF311, ZNF750

Gene set: GSE111247 14 V 8 TEMOZOLOMIDE HUMAN
Study: GSE111247
